Organism: Mus musculus
Source: KnockTF
Method: differential expression after knockdown or knockout of a transcription factor or cofactor; direction is not given

Most changed genes, in the source's order (500):
Ifi202b, Hsd3b2, Or6n1, Grem1, Grem2, Kcnk2, Krt6a, Defb7, Tmod4, 1700029H14Rik, Edn3, Mup1, Lyzl1, Apobec2, Ptchd3, Itga11, Cd5l, Dhrs7c, Camk2a, Nat3, Glycam1, Col13a1, Prkg2, Serpina1d, Hormad1,
Clec1a, Inhbb, Tnc, C3, Ssty2, Sftpb, Cdh22, Ren2, Sh3pxd2a, Kcnq3, Rdh16, Pdia5, Sox5, Dlk1, Anxa13, Hdc, Sod3, C130026L21Rik, Msmb, Tbx15, Cyp1b1, Hmgcs2, Defb34, Sprr2f, Tdo2,
Cuzd1, Ugt2b5, Mid1, Rnf17, Tmprss6, Add2, Cldn1, Nrap, Chd5, Hunk, Dact1, Arl13a, Fgb, Hoxa11, Fgf13, Ppef2, Gabbr2, Ccl2, Slc4a4, Kcnh5, Tnfaip8l2, Hr, BC061237, Dpysl3, Loxl1,
Pak3, Ltbp2, Ache, Kcnmb4, Prdm2, S100a14, Stra6, Cd8a, L3mbtl2, E330013P04Rik, Gtse1, Ankrd1, Fxyd7, Sox18, Agt, Wdr76, Bmp6, Agxt2, Cpn1, Ing5, Gpr135, Hsd3b5, Slco1a6, Glyat, Tceal3,
Rlbp1, Sertad4, Dapk2, Ldlrad3, S100a9, Wnt16, Spon1, Omd, Or52x1, Entpd3, Glipr2, Dkk1, Glis1, Islr, Rbp1, Tm4sf5, B3galt5, Card11, Ust, Serpina3b, Sbp, Vegfc, Rgs4, C1qtnf7, Pcdhga1,
Adamts15, 4930578I06Rik, Osr2, Chst1, Hipk4, Cldn23, Gpr63, Cldn2, Serpine2, Defb6, Foxj1, Nid1, Cyp2c55, Pycr2, Adamts5, Or8b12c, Cpe, Csdc2, Sparc, Akap12, Or10d1, 1700020N18Rik, Fbp2, Syt8, A330033J07Rik,
Phospho1, Gfod1, Gria3, Aldh1a2, Foxd1, Or9q1, Or52b1, Snai2, Nefl, Coch, Pla2g12b, Trim52, Or4b1, Gpr18, Usp13, Pltp, Foxc1, Ssxb2, Cp, Vcam1, Chga, Pxdn, Ptgds, Wfdc6a, Mesp1,
Gys2, Gc, Atp6v1b1, Cdca5, Rcor2, Stc2, Chst11, Ankrd35, Ccl7, Fndc4, Cacna1g, Ren1, Tub, Tyw3, Chat, Ddx4, Cxcl10, Kif2c, Krtap4-7, Or52n4, Slc12a2, Or10q12, Dgkg, Tgm2, Ddx42,
Krt15, Mest, Apoh, Vil1, Zdhhc25, Htra1, Stfa1, Cyct, Otop2, Irs3, Dennd2a, Otor, Gna14, Gpr143, Fxyd1, Cd276, Grp, Asb5, Mir503hg, Ptprz1, Scn5a, Hspb8, Lctl, Akr1b7, Ctla2a,
Sfrp5, Ccdc54, Il12a, F2r, Clec1b, Asb18, Reep1, Nrp2, Mmp7, Or2ag18, H2-M10.4, Pipox, Krt34, Myh6, Spry4, 5730403I07Rik, Smoc2, Cbr2, Klra18, Ca15, Csf3r, Calml4, 4930544G11Rik, Sfrp4, Nid2,
Pla2g5, Cripto, Slc22a7, Atp1a2, Bmp4, Nol9, Or5w17, Aplp1, Gja8, Defb9, Or4f56, C730027H18Rik, 2410137M14Rik, Pde10a, Kcnd2, Mark1, Slc13a1, Slc5a10, Wdr27, Zfp521, Tslp, Or8k53, Eya4, Adra2c, Tmem145,
Gfi1b, Or6d14, Masp1, Snph, 4930583K01Rik, Opn1mw, Stx11, Galnt14, 2010003K11Rik, Wt1, Adam32, Cd3d, 4930429F11Rik, Serping1, Camkv, Cxcl1, Klk1b9, Hs3st1, Rhd, Dscam, Slamf7, Csf3, Slc6a18, Acot12, Hs6st2,
Mrgprh, Mustn1, Hsd3b6, Or52ac1, Stag3, Hp, Or6c75, Itgam, Mrgprb3, Adrm1, Clcf1, Npy, Adamts16, Edn1, Klk1b21, Ankrd53, Reg3g, Or12e9, Or4p8, Klk1b8, Oog2, Htr2a, Rspo1, Kcnb1, Bdh2,
Egfbp2, Or5t7, Ntn4, Ppp1r3c, Kcnj9, Cdh13, Mmp28, Stc1, Tnfsf12, Mup4, Htr1d, Ppp1r3b, Or3a1, Slc5a4b, Or2h2, Krt75, Or4c105, 5730488B01Rik, Lbp, Il5ra, Lta, Nuak2, Aldh1a3, Fhl2, Igfbp6,
C1qtnf1, Cep55, A630012P03Rik, Hspa1a, Pira6, Mill1, 3830403N18Rik, Grik1, Csrp3, B3gat2, Scn1b, Tm4sf1, Gdf10, Col6a1, Vwf, Ogn, Or8b3b, Or5aq1, Klk1b4, Pde4d, Igfbp2, Ubd, Hey2, Kcne5, Or6c35,
Pdgfd, Rnf182, Rorb, Cyp26b1, Hapln1, Mpl, St3gal5, Icam1, A530013C23Rik, Myo7b, Thbs4, Igfbp1, Calca, 4933407L21Rik, Igf2, G6pc2, Plag1, Gnb3, Prnd, Glra1, Mefv, Klk1, Tchh, Vim, Fbn1,
Zfp395, Ms4a2, Klk1b16, Klhl5, Adra1b, 4930455C13Rik, Cald1, Nrn1, Lfng, Rcn3, Cacng4, Alox8, Sdk1, Tie1, Hyal4, Msln, 9430037G07Rik, Dppa3, Sncg, Or8g51, Arhgap28, Or6z1, Cdh24, Cox8b, Fbxw19,
Klf1, Rnasel, Cd69, Apcdd1, Kremen2, Ecm1, Pdgfrb, Serpina6, Rbm31y, Hbb-b1, Tgfb3, Sox9, Enpp3, Npr3, Prickle2, Igf2bp1, Hcrtr1, 4933421I07Rik, Syt9, Hoxd1, Dkk2, Sct, Ccl28, Gpc3, Slc1a1,
Aym1, Or6c8b, Jam3, Clca2, Or7a42, Psrc1, Tcp11, Nrgn, Il23r, Or10c1, Bfsp1, Slc2a5, Abcg5, Prkag3, Itga5, Hal, Amph, Krtap13-21, Pmfbp1, Stat4, Anxa8, Klk1b24, Cxcl2, Klk1b3, Kcnk12,
Etnk2, Ptprb, Sox8, Ulk4, Plxdc1, Tnnc1, Plekhg4, Magea3, 4930577N17Rik, Letm1, Epha7, Cend1, Fbxw15, Kcne3, Prtg, Or51h1, Pappa, Pvalb, Slc36a2, Klk1b11, Sorcs2, Meis1, Bcas1, Srd5a1, Hmgcll1

Perturbed factor: Gata2 (DataSet_11_047)
